Set: KCNK15
Species: Homo sapiens
Database: Enrichr library LINCS L1000 CRISPR KO Consensus Sigs
Set type: genes differentially expressed after knockdown, knockout, mutation or overexpression of the named gene
Resource: https://maayanlab.cloud/sigcom-lincs/#/Download

Up-regulated or higher (246):
CD58, CRISP3, CXCL9, UPP1, LGALS3BP, PTX3, AQP8, CLCA4, CHAC1, NAV2, AK1, EFHC1, CYB5A, HOXC10, POLR3G, MLF1, EGFL6, MOK, HMGN3, BCL2A1, CSRP2, BAG1, POSTN, EGR1, UCHL1,
MS4A12, LPL, FABP5, HOXC4, MIA, BIK, PPIP5K2, ANGPT1, RNF19B, RABGGTB, PON3, CXCL10, HOXD1, AKAP9, LSM8, FOXD1, MYOF, SLC75A1, GAL, MAGEA1, CCNF, NVL, TRPV2, DHDDS, FAIM,
TOX3, ATP2A3, FOXC1, APOD, ASS1, MOSPD1, CTSK, CLGN, SLC14A1, FBXL12, RBP4, STK39, GCNT3, CD83, BMP5, PGGHG, NUPR1, ELANE, GAPDH, PCOLCE2, COL2A1, SELENBP1, CRABP2, BTG1, NR1H3,
ECM2, ATF3, FAM13A, RPL39L, ANK2, PAX5, ST18, BTG2, RRP12, NYNRIN, MT1X, GPX7, CRIP1, RAB4A, ABCA3, MT1E, BAMBI, MT1H, SPON1, MAOB, MFAP2, SUPV3L1, PGLS, PFN2, MAPK8IP3,
HSPA1A, NME5, RRAS2, COL9A2, SLC38A1, NID2, PSMF1, PILRB, EPB41L4B, AGO3, MT1F, CARD10, PLEKHM1, MT1G, MAGEA12, NIT1, CXCL11, COL11A1, CKB, USP18, INA, SLC16A4, ATP5MC2, GMPR, DNM1L,
CRABP1, CGRRF1, MID1IP1, TCF7L1, PON2, CIDEC, ANXA4, FRZB, NREP, KCNS3, PLIN1, TDRD12, HMOX1, IFI27, KLF9, PRAME, DUSP2, PLGRKT, SGCE, GPX1, DYNLT1, TP53I3, DNAJA3, KRAS, FABP4,
SLC44A4, PRTN3, PROM1, NFU1, PDZRN3, TUBB2B, PIR, SCG5, UNC13B, TRIM13, FAM117A, LEP, HOXC6, ZNF423, TFPI2, HIC2, STAT6, RTCA, PRKAR2B, CCL8, MT1HL1, MT2A, MID1, MCUR1, MICAL1,
NR4A2, CASD1, ADIPOQ, MALL, MT1M, CAST, ODC1, PEG10, CXCL13, CYP4B1, ASNS, CD9, EZR, PDCD10, CHGB, ADRA2A, DDIT3, GALNT1, CSNK1G3, TSPO, HMG20B, WSB2, DYNC1I1, TXNDC9, MTX2,
TMEM135, MATN2, ADIRF, PLBD1, SUGCT, AMDHD2, MAMLD1, OFD1, DCLK1, G0S2, TUBB2A, CAVIN3, FKBP1B, TNFAIP2, MAGEA6, BET1, EMP1, RNF138, AZU1, SLC25A46, CITED2, SRGN, TSPAN1, CIAPIN1, ERAP1,
SNAP29, ERBB2, MFSD12, STC2, MAGEA3, CSRNP2, PPP1R13B, SPIB, RDH5, ZG16, CD19, CCL4, CALCA, HK2, SIX1, ZSCAN18, CRYAB, IL11RA, MMP7, CHP1, ZCCHC2

Down-regulated or lower (246):
ABHD6, ACP6, ACTN4, ADAM28, ADAT1, AIF1, AK4, AKAP11, AKR1B10, AKR1C3, ALCAM, ALDH1A1, ALDH1A2, APLP2, AQP3, AQP4, ARAP2, ARHGEF3, ARPP19, ARPP21, ASAP1, ASRGL1, ATAD2, AZGP1, BCHE,
BCL11B, BID, BMP7, BUD23, C1R, C3, C7, CADM1, CAMK2N1, CAV1, CCDC47, CD300A, CD53, CD59, CD74, CD81, CD86, CD99, CFI, CHN2, CHST11, CHST15, CLCA2, CLDND1, CLIC5,
CLPX, CLTB, CLU, CNN2, COCH, COL18A1, COL4A2, CPVL, CST3, CTSB, CTSC, CTSV, CXCL12, DEPTOR, DHCR24, DHCR7, DHTKD1, DKK3, DPP8, DPYD, DST, DUSP6, EEF1A2, EIF4A1, EIF4G1,
ELK3, ENPP2, EPHA4, EREG, EXT1, F2R, FBP1, FCGR2A, FCGR2C, FGF9, FGFR3, FILIP1L, FKBP5, FYB1, GABRB1, GAS6, GATA3, GBP2, GFAP, GGH, GNAS, GPM6A, GPR37, GPX3, GRB10,
GRB14, GRIA2, HEG1, HGF, HOMER2, HPGD, HYOU1, IARS2, ID1, ID2, IDH2, IFI16, IFITM3, IGFBP5, IL1RAP, INSR, ITGAV, ITM2A, JAK1, KANK2, KCNJ4, KCNN3, KCTD3, KDSR, KLK8,
KRT6A, KRT6B, KRT8, KYNU, LCP1, LDB2, LSR, LY6D, LYVE1, MAFB, MAGT1, MAN1A1, MAN2A1, MAP2K1, MEIS2, MICU2, MOXD1, MXRA5, NELFCD, NES, NHERF1, NPTX2, NR2F2, NRGN, NRP1,
NT5DC2, NUCB2, NUDCD3, NUP85, OAZ2, OPN3, P4HB, PAK1, PBX3, PCDH9, PDE2A, PDGFC, PEG3, PHYH, PICALM, PIP4K2A, PLEK2, PLEKHJ1, PLOD2, PMEPA1, PODXL, PPP1CA, PRKACA, PRKAR1A, PSAP,
PSMD11, PTN, PUM2, QKI, RAB25, RAD23B, RAMP1, RAPGEF4, RARRES1, RASSF2, RB1, RFC2, RNASE6, RXRA, S100A2, S100A7, S100A9, SAMSN1, SCAMP1, SCGB1D2, SEC14L1, SEC61A1, SELENOP, SEPHS1, SERINC3,
SFRP1, SLC1A1, SLC27A2, SLCO4A1, SLIT2, SPARC, SPARCL1, SPCS3, SPEN, SPINT2, SPRR1B, ST3GAL6, STAP1, STK10, SYNGR2, TACC1, TBC1D9, TBX2, TCAF1, TCF4, TFPI, TGM2, THY1, TIMP1, TIMP3,
TLE1, TMBIM6, TNFSF10, TNS3, TPBG, TPD52L1, TPX2, TSPAN13, TSPAN7, UBXN7, UFM1, UGT2B28, UNG, VOPP1, YTHDF1, YWHAB, ZBTB16, ZFP36L1, ZMAT3, ZMYND8, ZW10
